Organism: Homo sapiens
Source: Enrichr library LINCS L1000 Chem Pert
Set type: genes differentially expressed after treatment with a drug or compound
Resource: https://clue.io/

Up-regulated or higher (53):
ACO2, ACTL7B, ACTN1, ADCK2, AGK, AOX1, BAHCC1, BAIAP2, BHLHE40, C1orf54, CDC42, CDC45, CGA, CMAS, CSNK2A1, CYP2A7, DGKI, DNAH6, DPM3, DTNA, EDEM2, EDNRB, EGFR, EI24, EPB41L2,
FBXO11, FCAR, GCFC2, GDPD5, HAVCR1, HDAC2, KCND3, KCNK5, KLHL26, LSM14A, LYRM1, MTCL1, NNT, NR3C1, OXA1L, P4HA2, PAX8, PGRMC1, PPP1R17, PWP1, RHOV, SEC61A2, SLC25A46, SNTB2, SORBS3,
SPAG7, TCEA2, XBP1

Down-regulated or lower (53):
- ADGRE5 (adhesion G protein-coupled receptor E5)
- ADSS2 (adenylosuccinate synthase 2)
- AGRN (agrin)
- AHNAK (AHNAK nucleoprotein)
- AMZ2 (archaelysin family metallopeptidase 2)
- ARHGAP11A (Rho GTPase activating protein 11A)
- ARHGEF2 (Rho/Rac guanine nucleotide exchange factor 2)
- ATXN10 (ataxin 10)
- BCKDHB (branched chain keto acid dehydrogenase E1 subunit beta)
- BGN (biglycan)
- BZW1 (basic leucine zipper and W2 domains 1)
- CACYBP (calcyclin binding protein)
- CCND3 (cyclin D3)
- CD320 (CD320 molecule)
- CD8A (CD8 subunit alpha)
- CDK10 (cyclin dependent kinase 10)
- CENPC (centromere protein C)
- CEP57 (centrosomal protein 57)
- CHST3 (carbohydrate sulfotransferase 3)
- CNOT6 (CCR4-NOT transcription complex subunit 6)
- COASY (Coenzyme A synthase)
- COX7C (cytochrome c oxidase subunit 7C)
- CPA1 (carboxypeptidase A1)
- CPA2 (carboxypeptidase A2)
- CSGALNACT2 (chondroitin sulfate N-acetylgalactosaminyltransferase 2)
- DAG1 (dystroglycan 1)
- DEFB1 (defensin beta 1)
- DNAJC15 (DnaJ heat shock protein family (Hsp40) member C15)
- DSN1 (DSN1 component of MIS12 kinetochore complex)
- EAF2 (ELL associated factor 2)
- ECEL1 (endothelin converting enzyme like 1)
- EED (embryonic ectoderm development)
- EML3 (EMAP like 3)
- ERAL1 (Era like 12S mitochondrial rRNA chaperone 1)
- ETV5 (ETS variant transcription factor 5)
- EXT2 (exostosin glycosyltransferase 2)
- FYN (FYN proto-oncogene, Src family tyrosine kinase)
- GLI2 (GLI family zinc finger 2)
- HADHB (hydroxyacyl-CoA dehydrogenase trifunctional multienzyme complex subunit beta)
- HFE (homeostatic iron regulator)
- HNRNPH2 (heterogeneous nuclear ribonucleoprotein H2)
- KRT31 (keratin 31)
- LDAH (lipid droplet associated hydrolase)
- LHFPL6 (LHFPL tetraspan subfamily member 6)
- NOTCH1 (notch receptor 1)
- RC3H2 (ring finger and CCCH-type domains 2)
- RPL18 (ribosomal protein L18)
- SOX11 (SRY-box transcription factor 11)
- SPDL1 (spindle apparatus coiled-coil protein 1)
- SRCAP (Snf2 related CREBBP activator protein)
- TEDC2 (tubulin epsilon and delta complex 2)
- TSPOAP1 (TSPO associated protein 1)
- ZNF586 (zinc finger protein 586)

Gene list: CPC014 VCAP 6H-BRD-U33728988-10.0
